# Single-Step High-Dose Selection Scheme GSE137290 2

Organism: Homo sapiens
Source: Enrichr library RNAseq Automatic GEO Signatures Human
Set type: genes differentially expressed between conditions of a GEO RNA-seq study

Up-regulated or higher (250):
ABHD10 ACE2 ACSS1 ACTR3B ADH1C ADISSP AGAP3 AGMAT AHCY AK1 AK5 AKR1B1 AKR1B10 AKR1C1 AKR1C2 AKR1C3 AKR7A2 AKR7A3 ALDH1A1 ALDH3A1 ALDH5A1 ANKRD36C AP1S1 APMAP ARF5
ARHGEF40 ARMC9 ATF4 ATP5MF ATP6V0E2 ATRN B3GAT1 B4GAT1 BMF C2CD4A C2orf72 C9orf152 CADM1 CALU CAMKK1 CAPG CAPN6 CARMIL2 CCN2 CCT7 CD70 CDK5 CDK6 CDS2 CENPB
CEP68 CES2 CFDP1 CHCHD3 CKMT1A CKMT1B CLIP2 CLRN3 CNTNAP2 COL4A5 COPS6 COQ8A CPLX2 CPNE1 CRLS1 CST3 CTSH CYP24A1 CYP2S1 CYREN DAB2IP DACT2 DDC DENND11 DGAT2
DOK4 DTD1 DTX4 DZIP1L EEPD1 EFNB1 ELN EMC1 EMX1 EPHB1 EPHB4 ERBB3 EVPL EXOC4 F5 FARP2 FASTK FBXL16 FBXO41 FERMT1 FGF3 FIS1 FTL FUT9 FXYD2
GAL GALNT11 GAS6 GASK1B GATAD1 GIPC2 GLS2 GOLGA7 GPAT4 GPC3 GRAMD1B GSTK1 HIBADH HPDL ID2 IGFBP4 IHH IMPA2 IMPDH1 IRF5 JAML KCNE3 KCNIP3 KEL KIAA1549
KLF12 KLRG2 KRT81 LAMTOR4 LCK LGI2 LGR5 LIMK2 LINGO1 LIPF LMTK2 LPIN2 LRFN4 LZTS2 MEST MGST3 MICAL2 MIMS2 MKRN1 MMP15 MOGAT2 MRGBP MRPS26 MRPS33 MRTO4
MSLN MT-ATP8 MT-CO2 MTATP6P1 MYO15B MYO1A MYRF NDUFB2 NIBAN2 NMD3 NOL4L NOS3 NPTX1 NSFL1C OSBPL1A PAQR4 PCDHGC3 PDIA4 PER1 PEX1 PHLDB1 PIDD1 PKDCC PLCB4 PLD6
PLOD3 PPP1R35 PTGR3 PTPRA PTPRN2 PYGL RAB11FIP5 RALGAPA2 RASA3 RASL10B REG4 REPIN1 RHOU RIN1 RIN2 ROMO1 RPS21 S100A4 SAMD10 SAT1 SDC1 SEM1 SEPTIN2 SEPTIN3 SH3BGRL
SLC16A9 SLC35D1 SLC39A5 SLC40A1 SLC4A2 SLC66A1 SLCO2A1 SMO SMYD5 SNRPB SNX5 SOD3 SOFU1 SPR SSBP1 SSTR5 ST3GAL2 STMN3 STXBP1 SYTL5 TBC1D4 TBX2 TCAF1 TCF7 TEX15
TFR2 TGFBI TIPARP TIPE1 TM4SF20 TMEM132B TMEM139 TMEM178B TMUB1 TNPO3 TPX2 TRMT112 TSPAN33 UAP1L1 UBL4A UGT1A6 UNC5CL VGF VSTM2L ZBED10P ZMIZ1 ZNF219 ZNF746 ZNF777 ZNHIT1

Down-regulated or lower (250):
ABCA12, ADAM23, ADGRF1, ADGRG6, AK4, ALDH1A3, ALOX5, AMIGO2, ANKRD10, ANXA10, APOL1, APOL2, APOL6, ARAP2, AREG, ARHGEF3, ARL4C, ARRDC3, ASS1, B3GALT5, B3GNT7, BAG3, BCL10, BHLHE40, BMP4,
BST2, BZW1, CAV1, CAV2, CCN1, CCND2, CD109, CD47, CD55, CDCP1, CDKN1B, CEACAM5, CELF2, CFI, CHORDC1, CIP2A, CISH, CLK1, CLMP, CNTNAP3B, COL12A1, CP, CRABP2, CRYBG1, CSF2RA,
CXCL1, CXCL3, CXCL8, DAPK1, DCBLD2, DKK1, DNAJA1, DNAJA4, DNAJB1, DNAJB9, DNAJC12, DOCK5, DOT1L, DSC2, DTX3L, DUSP4, DUSP6, EFNB2, EGR1, EGR3, EMP1, EPHA2, ERAP2, EREG, ERRFI1,
F2RL1, F3, FADS2, FAM3C, FAM3C2P, FILIP1L, FLNA, FN1, FNBP1, FOXA1, FST, FUT4, GBP1, GDF15, GOLM1, GRB10, GRHL3, HABP2, HAS3, HDAC9, HERPUD1, HEXIM1, HHLA1, HIF1A, HIVEP3,
HMGA2, HPGD, HSPA1A, HSPA8, HSPH1, IFI16, IFI27, IFI44, IFIT1, IFIT3, IFITM1, IFITM3, IGF2, IGFBP2, IL6ST, ING3, INTS7, IQCE, IRF9, ITGA2, ITGB1, ITPRID2, JCAD, JMJD6, JUNB,
KCNQ3, KLF6, KLK10, KLK6, KLK8, LAMC2, LAMP3, LGALS3BP, LGALS9, LHX1, LIPH, LMO7, LRRK1, LURAP1L, LYPD1, MACC1, MALL, MAP2K6, MCL1, MET, MKX, MMP7, MUC20, MUC5AC, NAB1,
NAB2, NEK7, NIBAN1, NNMT, NR5A2, NRP1, NRP2, NTSR1, NUP210, OAS2, OAS3, OASL, OCLN, OSMR, PADI1, PARP14, PARP9, PDZD8, PGM2L1, PHLDA1, PITPNC1, PKP2, PLA2G3, PLAAT3, PLAC8,
PLAU, PLAUR, PPARG, PPL, PPP1R10, PRKAA2, PRKACB, PTGS2, QPRT, QSOX1, RAB11FIP1, RAP2B, RARG, RBM25, RCAN1, RCOR1, RESF1, RGS2, RNF145, RNF43, ROBO1, RPS6KA3, RUNX1, S100A16, SAMD4A,
SAMD9, SATB1, SCGB3A2, SCUBE3, SECTM1, SEMA4B, SEMA7A, SGMS2, SIRT1, SLC15A1, SLC16A3, SLC26A9, SLC7A2, SLCO1B3, SLFN11, SLFN5, SOCS3, SOX2, SOX21, SOX4, SPRY2, SQOR, STAT1, STAT3, STEAP1,
STRA6, TANC2, TCEA1, TCN1, TFAP2A, THBS1, TIAM1, TJP1, TMEM154, TNFRSF19, TNS4, TPBG, TPM4, TRIB2, TRIOBP, TRNP1, TSHZ2, TSPAN1, TSPAN5, UBE2L6, USP53, WARS1, WNT7B, ZNF430, ZSWIM6

Study: GSE137290
